Organism: Homo sapiens
Source: Harmonizome dataset NIBR DRUG-seq U2OS MoA Box Gene Expression Profiles
Set type: drug perturbation
Association: gene-drug perturbation associations by differential expression of gene following drug perturbation
Measurement: gene expression by RNA-seq

Increased expression (12):
MMP24OS, NUP93, CEP95, LHX3, DUT-AS1, EPHA2, RFX2, PSMD7, AMPD2, ITGB1, MED24, TLE2

Decreased expression (734):
OXLD1, ABHD12, PITPNB, PLIN3, NBDY, AGTRAP, NUDT16L1, NTMT1, AP1S1, CAV1, MRPS15, UXT, COX5B, MAPKAPK3, OS9, ITGB5, FAM168B, CKB, COX20, MAGEA12, RNASEH2A, CDK2AP1, HDAC3, MPC2, ATP6V1E1,
GET4, BUB3, ORC6, ADH5, YWHAH, DYNC1LI1, MCM4, RANGRF, DRAP1, FZD2, BRD2, P3H4, MRPL54, BCKDK, EGLN2, CCHCR1, DNAJC5, SAP18, EIF5B, FN1, LUZP1, ENO2, ATP6V1G1, NPRL2, DAZAP2,
PHLDA3, ANKRD40, ING5, UBE2J1, ARL4C, BROX, MMP24, RBBP7, ABHD10, NTAN1, CHCHD1, LDHA, CYREN, PRC1, NUDT1, TUSC3, VPS25, PFKM, MRFAP1L1, KDELR1, MTCH2, POLR3H, NPEPPS, MRPS6, C1orf53,
EXOSC4, MIMS1, AHNAK2, TECR, CMTM7, PLP2, PTP4A2, C6orf62, NRBP1, POLE3, CMPK1, HDAC1, ACOT2, CYB561A3, MPV17, ERLIN1, EDIL3, TUSC2, PPOX, MCM3AP, ASPSCR1, MRPL40, MAD2L2, RHNO1, TUBA4A,
PSMB5, TMED1, MRM2, CPNE3, AAR2, KIAA0930, PSMD3, KIAA1191, CNIH1, USP39, YRDC, TRRAP, DYRK4, OIP5, SEPTIN11, LRRC42, ARL6IP1, CCDC32, IRF3, MRPL47, PPT1, SH3BP4, NUDT21, ARFIP2, CCDC50,
ERH, SNW1, NCBP2, GGA2, ARMC10, AKAP8, DBN1, PRPF4, EXOC5, ARL8A, DCPS, UBFD1, RRM2, CBY1, STEAP3, GORASP2, CTNNAL1, PPP6R3, SLC35B1, CCDC167, DUSP3, PPP2CB, WLS, PPP1R16A, MMAB,
DHRS11, TMEM127, ORMDL1, RXRB, ATP1A4, GPS2, ZNF395, ZNHIT1, COL12A1, TRIM26, RBFOX2, FPGS, BID, ASB6, TMEM53, GSK3B, ATF6, PUS1, SRPX, TMEM14A, NAA20, SPATS2L, RPS15A, SENP3, ZFYVE21,
PPP4R1, LIMS1, RNASE1, RPS5, HDAC2, KIF18B, PRAF2, FBXO44, ACSS2, SFXN1, UBE2M, ADORA2B, LTAP1, SF3B1, SMC4, IGBP1, TWF1, ERLEC1, COPS4, FOXJ2, PLPBP, NCLN, RAP1A, GM2A, SERTAD1,
RRAS, DOCK1, PRPSAP2, MOCS3, ZFAND5, ANKRD39, RHOA, CD9, VPS51, NOMO2, LPCAT4, DUSP14, LRRC58, MEAF6, EXOSC10, UBQLN1, PRNP, CCT8, BMERB1, PRPSAP1, NOTCH3, CCDC137, TIMELESS, GLTP, HADHB,
TSPYL5, TCF7L1, ATP6V1D, TRMT5, KIFC1, FXR1, OGA, CLIP3, GFER, DHRS7, SLC12A5, FAF2, GATAD2A, PARL, TIMM10B, THYN1, MDH2, EXO5, HOXC11, GSTM3, TFE3, RBM15B, SNX17, NFIB, PMPCA,
C1orf174, DYNC1H1, NRM, RPUSD1, PRMT6, PEF1, SP100, BANP, PPIL1, PLK2, ZC3HAV1, RHOBTB3, RAB5IF, ABCF2, MYO10, SLC2A1, SEC13, UBN1, UBE2A, BRD8, SPATA33, HHATL, CRYAB, TRIM11, SMCHD1,
TBC1D13, ATP11B, CDC42EP4, TPM4, LZTS2, MED14, DSCC1, CFL2, ZNF133, PET117, CENPF, BPTF, RNF213, TUBA1A, OSBP, TEX10, ADIPOR1, TMEM69, RELA, PAQR4, RINT1, SENP2, RILPL2, SUPT20H, PARVB,
RPL4, HUS1, EWSR1, NHSL2, RSL24D1, TFG, CMTM8, BCL10, COMMD3, IDH1, DNAJB6, GTF2A2, CNOT10, MAGEA8, MAF1, DYNC1I2, FANCE, ELOF1, MMP2, GABARAPL1, MAP4K5, TMEM268, TYMS, JUND, SRGAP2,
CD70, HAGHL, ERBB2, FAM216A, FGFR2, HMOX1, SPACA9, NDUFAF2, SSR4, STOM, TPRA1, HDDC3, CDPF1, HEMK1, PMM1, C1orf198, VMA22, FLNB, DCTN5, CHRD, SNRPG, BEX3, PPP6C, SYNJ2BP, PPP2CA,
MVD, NUDT14, SNX6, NCSTN, C5orf22, FAM32A, SRPRB, PPY, GMPPA, ZNF326, RHOQ, EHMT1, COX6B1, TP53RK, NLE1, ZNF599, CCDC97, RNF145, ATAD3A, ECHDC1, TIPE1, GTSE1, PIGX, DCAF12, PRIM1,
ARMC7, TMEM120A, KHDRBS3, HYLS1, DCAF7, TBC1D25, SMARCC1, RPS15, AP1B1, FKBP14, RGL2, IPO11, TUBB2B, CSNK2B, INTS9, AKR7A2, ZCCHC10, CHMP7, SLC25A32, TWSG1, CAB39, CDC42SE1, SPCS2, UBC, HNRNPC,
NOL9, TRPM2, RPL32, MAGEC1, IREB2, REEP4, AVEN, SLC25A19, EIF4G2, C1QTNF2, PEBP1, ADI1, MAGOHB, PPCS, TMEM184B, EID2, RPS10, RPP30, DDX23, TMEM177, RPL30, PTDSS1, C6orf89, BLM, GNL3,
SESN1, PXMP4, UAP1, EIF2B3, PTPN1, RCE1, RMI2, KANSL2, PLPP6, RPS23, COX14, PRKACB, ORC3, RBMS1, HMGCL, SLC2A3, CCDC6, GTF3A, LMAN1, CHRAC1, EFNA4, MXRA8, ARPP19, SRP14, TOX4,
DDTL, MCM3, PKN1, TRNAU1AP, TNFAIP8L2-SCNM1, RETREG3, CPSF2, SCD, RAP1B, PLPP4, AMDHD2, CDS2, FLYWCH1, WDR26, INTS14, CIAO2A, SYTL3, STX7, MRPS11, KATNB1, SHB, GDF9, VIRMA, CALM2, MSH2,
TOR1B, RPS6, SDHAF1, SHROOM3, DPEP3, FSTL3, GCLM, CMBL, MAST2, THOC7, U2SURP, PIEZO1, SERPINB1, SLC26A6, COX4I1, SFPQ, TSPAN6, ICE2, CAAP1, TMEM14B, CCL26, ANKRD13D, PRPF38B, YIPF6, TMEM254,
R3HCC1, GBE1, VKORC1L1, MRPL58, RWDD2B, MDM2, LTV1, MUL1, SLC12A4, HSDL1, VEZF1, RPL15, SPHK1, NUP54, C9orf85, ATG101, PPP1R37, VAMP8, NDUFB2, ZNF655, HMGCS1, PCNX4, HTATSF1, AP5M1, GABPB1,
MTX3, CERK, CLCN3, TGFBI, MPHOSPH9, COMMD4, SDSL, KRIT1, WDR45, KHNYN, KRT15, RNF10, YIPF4, SDHAF3, MTDH, PRKRIP1, GART, DVL2, PNPT1, USO1, HMGXB4, NENF, UFM1, MAP3K7, THBS1,
LOC102724023, JOSD2, BIK, LBHD1, EDRF1, SART3, GALNS, RNF11, FAM204A, UBE2L6, NNT, BCAT2, DEDD, SC5D, NOL8, SMDT1, FECH, TRAF4, SH3BP5, SEM1, CLDND2, ANXA2, CNN1, RGS10, OGFOD3,
ATAD2, RALA, PNN, PIKFYVE, CDC50A, SERINC1, ZNF333, RTF2, SRSF5, ASAH1, FSD1, POTEF, CISD2, POLR3E, FAM20B, MRNIP, SLC31A1, COQ2, PFDN5, RASSF1, PEX16, RPRD2, TMEM161B, PCSK5, RMP64,
PPP6R1, SMIM44, HNRNPH3, HSD17B4, TUSC1, EIF3K, SZRD1, FANCF, NFATC3, LAMTOR5, CD63, SDF4, PTRH1, RPSA, TSC1, XAGE5, USP28, SLC67A1, EPB41L5, DDX42, PKMYT1, KIAA1586, ARHGAP29, MT1X, MCM6,
CSTF2T, CLK3, RNF149, ARHGAP10, OSBPL11, FLNC, TMEM185B, SIK3, SELENOT, SIPA1L1, EMB, TFB1M, SPARC, PDXDC1, PDCL, STRADA, MOB3C, ATP6V0C, MMACHC, SCAF1, STX16, CHCHD5, GMFB, B2M, TFPT,
YAP1, MAST3, CERCAM, PROSER2, TYW2, DYM, PUM2, BORCS8, ERCC8, ATRIP, TMEM37, CHCHD2, SMC5, TMEM70, MKRN1, ERGIC3, ZW10, SERGEF, HSPA8, CTCF, RRP36, COMMD5, UBALD2, TGIF1, AK4,
XRN2, ZNF470, DUT, MAP9, CTSZ, SIAH1, ELAC2, RASAL2, PRCP, ZNF662, PTGR1, STIL, TMX4, TRA2A, PATL1, VPS36, TSLIG2, PITPNM1, RPL23, POLR1D, UBE2B, SAC3D1, STN1, ZHX3, ZNF830,
HNRNPUL2, BNIP3, TSPO, TOP3B, HNRNPH2, PCNP, MFN2, RPL10L, ACSF3, CCND2, NELFE, HTATIP2, PGLS, PKN2, CSTF2, QPRT, DTYMK, SPOUT1, RASSF8, RTN4R, WASHC5, SSRP1, KIF20B, HMGXB3, UPK3BL1,
ZNF691, LAMA1, RAI1, ZNF24, SUPT4H1, C6orf15, HSPA1A, AP1S2, DDI2

Set: AA-48-XT80_0.1uM
Dose=0.1uM, [3-Chloro-5-(1-propyl-1H-benzoimidazol-2-yl)-pyridin-2-yl]-(4-methoxy-phenyl)-amine (Novartis, 25099887)
Link: https://pubchem.ncbi.nlm.nih.gov/compound/25099887
